Tubulin inhibitor 6_AsPC-1
Homo sapiens, Harmonizome dataset Tahoe Therapeutics Tahoe 100M Perturbation Atlas

Tubulin inhibitor 6 perturbation in AsPC-1 cell line (Tahoe Therapeutics)

Set type: drug perturbation
Association: gene-drug perturbation associations by differential expression of gene following drug perturbation
Measurement: gene expression by RNA-seq

Increased expression (100):
- AKAP12 (A-kinase anchoring protein 12)
- SMURF1 (SMAD specific E3 ubiquitin protein ligase 1)
- FLNB (filamin B)
- MBOAT2 (membrane bound glycerophospholipid O-acyltransferase 2)
- AHNAK (AHNAK nucleoprotein)
- SDC4 (syndecan 4)
- POTEF (POTE ankyrin domain family member F)
- EFNA5 (ephrin A5)
- ASAP1 (ArfGAP with SH3 domain, ankyrin repeat and PH domain 1)
- ARPC1B (actin related protein 2/3 complex subunit 1B)
- MAP4K4 (mitogen-activated protein kinase kinase kinase kinase 4)
- PABPC1 (poly(A) binding protein cytoplasmic 1)
- NDRG1 (N-myc downstream regulated 1)
- TPM3 (tropomyosin 3)
- APLP2 (amyloid beta precursor like protein 2)
- ASAP2 (ArfGAP with SH3 domain, ankyrin repeat and PH domain 2)
- BNIP3L (BCL2 interacting protein 3 like)
- ITPRID2 (ITPR interacting domain containing 2)
- DOCK5 (dedicator of cytokinesis 5)
- HSPA8 (heat shock protein family A (Hsp70) member 8)
- DSPP (dentin sialophosphoprotein)
- PLEC (plectin)
- RIOK3 (RIO kinase 3)
- IGFBP3 (insulin like growth factor binding protein 3)
- ATP2B1 (ATPase plasma membrane Ca2+ transporting 1)
- PALM2AKAP2 (PALM2 and AKAP2 fusion)
- SMAD3 (SMAD family member 3)
- YWHAZ (tyrosine 3-monooxygenase/tryptophan 5-monooxygenase activation protein zeta)
- BZW1 (basic leucine zipper and W2 domains 1)
- EXT1 (exostosin glycosyltransferase 1)
- EZR (ezrin)
- PTPN12 (protein tyrosine phosphatase non-receptor type 12)
- EEF1A1 (eukaryotic translation elongation factor 1 alpha 1)
- ACTG1 (actin gamma 1)
- PMM2 (phosphomannomutase 2)
- BAIAP2L1 (BAR/IMD domain containing adaptor protein 2 like 1)
- MYH9 (myosin heavy chain 9)
- SPTBN1 (spectrin beta, non-erythrocytic 1)
- BMP6 (bone morphogenetic protein 6)
- MMP1 (matrix metallopeptidase 1)
- DSG2 (desmoglein 2)
- UBC (ubiquitin C)
- MED13L (mediator complex subunit 13L)
- SGMS2 (sphingomyelin synthase 2)
- ETS1 (ETS proto-oncogene 1, transcription factor)
- ABTB3 (ankyrin repeat and BTB domain containing 3)
- CTNNA1 (catenin alpha 1)
- RALGPS2 (Ral GEF with PH domain and SH3 binding motif 2)
- GRB10 (growth factor receptor bound protein 10)
- UBA6 (ubiquitin like modifier activating enzyme 6)
- RAD21 (RAD21 cohesin complex component)
- SEC31A (SEC31 homolog A, COPII component)
- RCOR1 (REST corepressor 1)
- FAM107B (family with sequence similarity 107 member B)
- ATP13A3 (ATPase 13A3)
- CALU (calumenin)
- CORO1C (coronin 1C)
- PIP4K2A (phosphatidylinositol-5-phosphate 4-kinase type 2 alpha)
- ITGA2 (integrin subunit alpha 2)
- ATP2B4 (ATPase plasma membrane Ca2+ transporting 4)
- IQGAP1 (IQ motif containing GTPase activating protein 1)
- VIM (vimentin)
- AP3S1 (adaptor related protein complex 3 subunit sigma 1)
- RAB10 (RAB10, member RAS oncogene family)
- TXNRD1 (thioredoxin reductase 1)
- ZSWIM6 (zinc finger SWIM-type containing 6)
- PPP1R15A (protein phosphatase 1 regulatory subunit 15A)
- RALY (RALY heterogeneous nuclear ribonucleoprotein)
- OXSR1 (oxidative stress responsive kinase 1)
- PSD3 (pleckstrin and Sec7 domain containing 3)
- SEPTIN9 (septin 9)
- DIAPH1 (diaphanous related formin 1)
- ANXA2 (annexin A2)
- JMJD1C (jumonji domain containing 1C)
- ITCH (itchy E3 ubiquitin protein ligase)
- PCBP2 (poly(rC) binding protein 2)
- CAPRIN2 (caprin family member 2)
- EIF4A2 (eukaryotic translation initiation factor 4A2)
- AKAP13 (A-kinase anchoring protein 13)
- RTN4 (reticulon 4)
- LOC112694756 (uncharaterized LOC112694756)
- PSME4 (proteasome activator subunit 4)
- ARPC2 (actin related protein 2/3 complex subunit 2)
- KLF5 (KLF transcription factor 5)
- NPAS2 (neuronal PAS domain protein 2)
- PARD3 (par-3 family cell polarity regulator)
- ITGA6 (integrin subunit alpha 6)
- CAPN2 (calpain 2)
- RICTOR (RPTOR independent companion of MTOR complex 2)
- SEPTIN10 (septin 10)
- PICALM (phosphatidylinositol binding clathrin assembly protein)
- LDHA (lactate dehydrogenase A)
- KDM2A (lysine demethylase 2A)
- ARRDC3 (arrestin domain containing 3)
- CDCP1 (CUB domain containing protein 1)
- PJA2 (praja ring finger ubiquitin ligase 2)
- ZFAND3 (zinc finger AN1-type containing 3)
- OGA (O-GlcNAcase)
- DSCAM (DS cell adhesion molecule)
- PDLIM5 (PDZ and LIM domain 5)

Decreased expression (100):
- TPT1 (tumor protein, translationally-controlled 1)
- F3 (coagulation factor III, tissue factor)
- RPL37A (ribosomal protein L37a)
- DHRS9 (dehydrogenase/reductase 9)
- SLC35F3 (solute carrier family 35 member F3)
- LAMA4 (laminin subunit alpha 4)
- NPSR1 (neuropeptide S receptor 1)
- FUT8 (fucosyltransferase 8)
- RPS3 (ribosomal protein S3)
- WSB1 (WD repeat and SOCS box containing 1)
- RPS12 (ribosomal protein S12)
- LMO7 (LIM domain 7)
- CEACAM5 (CEA cell adhesion molecule 5)
- HDAC9 (histone deacetylase 9)
- HMGA1 (high mobility group AT-hook 1)
- RPL35A (ribosomal protein L35a)
- RPLP2 (ribosomal protein lateral stalk subunit P2)
- VCAN (versican)
- RPS25 (ribosomal protein S25)
- SKAP2 (src kinase associated phosphoprotein 2)
- RPS23 (ribosomal protein S23)
- RPS8 (ribosomal protein S8)
- INPP4B (inositol polyphosphate-4-phosphatase type II B)
- MAML2 (mastermind like transcriptional coactivator 2)
- PDE4D (phosphodiesterase 4D)
- DDX60L (DExD/H-box 60 like)
- RPS27A (ribosomal protein S27a)
- MUC17 (mucin 17, cell surface associated)
- ZBTB20 (zinc finger and BTB domain containing 20)
- RABGAP1L (RAB GTPase activating protein 1 like)
- CEACAM6 (CEA cell adhesion molecule 6)
- RPS29 (ribosomal protein S29)
- CD55 (CD55 molecule (Cromer blood group))
- MXD1 (MAX dimerization protein 1)
- RPS24 (ribosomal protein S24)
- RPS13 (ribosomal protein S13)
- RPLP1 (ribosomal protein lateral stalk subunit P1)
- RPL9 (ribosomal protein L9)
- PTPRN2 (protein tyrosine phosphatase receptor type N2)
- SLC38A2 (solute carrier family 38 member 2)
- KLK10 (kallikrein related peptidase 10)
- UPP1 (uridine phosphorylase 1)
- INPP5D (inositol polyphosphate-5-phosphatase D)
- RPL28 (ribosomal protein L28)
- RAD51B (RAD51 paralog B)
- PERP (p53 apoptosis effector related to PMP22)
- RPL26 (ribosomal protein L26)
- RPL36A (ribosomal protein L36a)
- RPS6 (ribosomal protein S6)
- TMSB10 (thymosin beta 10)
- IMMP2L (inner mitochondrial membrane peptidase subunit 2)
- RPL37 (ribosomal protein L37)
- TMBIM1 (transmembrane BAX inhibitor motif containing 1)
- RPL38 (ribosomal protein L38)
- PARP14 (poly(ADP-ribose) polymerase family member 14)
- ZC3H3 (zinc finger CCCH-type containing 3)
- HNRNPA2B1 (heterogeneous nuclear ribonucleoprotein A2/B1)
- DDX60 (DExD/H-box helicase 60)
- RNF213 (ring finger protein 213)
- NBEAL1 (neurobeachin like 1)
- PTPRR (protein tyrosine phosphatase receptor type R)
- RPL36 (ribosomal protein L36)
- BAZ2B (bromodomain adjacent to zinc finger domain 2B)
- INTS6 (integrator complex subunit 6)
- PLAUR (plasminogen activator, urokinase receptor)
- DIAPH2 (diaphanous related formin 2)
- RPS14 (ribosomal protein S14)
- RPL30 (ribosomal protein L30)
- RPS20 (ribosomal protein S20)
- RPL11 (ribosomal protein L11)
- RPS19 (ribosomal protein S19)
- S100A11 (S100 calcium binding protein A11)
- RPS21 (ribosomal protein S21)
- SMC3 (structural maintenance of chromosomes 3)
- FERMT1 (FERM domain containing kindlin 1)
- BABAM2 (BRISC and BRCA1 A complex member 2)
- GNAS (GNAS complex locus)
- RPL12 (ribosomal protein L12)
- TGFA (transforming growth factor alpha)
- NT5C2 (5'-nucleotidase, cytosolic II)
- ALCAM (activated leukocyte cell adhesion molecule)
- RPS11 (ribosomal protein S11)
- IFI16 (interferon gamma inducible protein 16)
- PTPRK (protein tyrosine phosphatase receptor type K)
- ISG15 (ISG15 ubiquitin like modifier)
- IFI6 (interferon alpha inducible protein 6)
- PTPRB (protein tyrosine phosphatase receptor type B)
- MT2A (metallothionein 2A)
- RPS27 (ribosomal protein S27)
- LAMB3 (laminin subunit beta 3)
- RIGI (RNA sensor RIG-I)
- RPL7A (ribosomal protein L7a)
- ZMYND8 (zinc finger MYND-type containing 8)
- AP3B1 (adaptor related protein complex 3 subunit beta 1)
- MBD5 (methyl-CpG binding domain protein 5)
- IL1RAPL2 (interleukin 1 receptor accessory protein like 2)
- STAT1 (signal transducer and activator of transcription 1)
- PLSCR1 (phospholipid scramblase 1)
- EXOC4 (exocyst complex component 4)
- RPL31 (ribosomal protein L31)
